Gene list: CPC005 VCAP 6H-norethindrone acetate-10.0
Species: Homo sapiens
Database: Enrichr library LINCS L1000 Chem Pert
Set type: genes differentially expressed after treatment with a drug or compound
Resource: https://clue.io/

Up-regulated or higher (51):
AMDHD2, APOF, IPO9, ABCA6, GPR161, PTK2B, CCDC15, CALM1, ASPN, ARID5B, APOE, HEXA, PAK6, RASA1, CCDC144A, FOXF1, CAV1, ZNF586, AKTIP, ADH5, ICAM1, USP14, RETREG2, NFIB, RASGRF1,
PLS1, FRZB, DYNLL1, ERG28, DYRK1B, BCAP29, ERG, PIGH, ASMT, TRAPPC6A, ATP2C1, AAGAB, MTCL1, IGFBP1, FBXO11, PCGF2, LYRM1, ITPR1, LINC03124, ATP11B, DSG2, ACTG1, AGK, CAPN10, NOL3,
SORBS3

Down-regulated or lower (36):
AKT1 ANKRD34C APOOL ARL4A ASXL2 CBLL1 CDKN2D COL4A6 COLGALT2 CRK CRYZ DIPK2B EBAG9 EPS8L2 FXYD7 GAL3ST1 GFPT1 HNRNPL IL21R JAG1 LHX1 LMX1B MAPRE3 MLLT11 NIPSNAP2
NUP133 PLEKHH3 RBM6 REEP5 SMNDC1 SYNGR3 TGM1 TNIP1 TRAPPC13 UBR5 WASHC3
